# JAK2 knockdown 96h HCC515

Organism: Homo sapiens
Source: Enrichr library L1000 Kinase and GPCR Perturbations
Set type: genes differentially expressed after knockdown, knockout, mutation or overexpression of the named gene
Resource: https://clue.io/

Up-regulated or higher (300):
ABCG4, ACHE, ACKR5, ACTL7B, ACTR8, ADAM30, ADM2, ADORA3, ADRA1A, AGFG2, AGR2, ALKBH4, ALLC, AMBRA1, AMIGO2, ANK2, APC, API5, ARHGEF12, ARHGEF26, ARL2BP, ARL4D, ARSF, ATF2, ATP2A2,
AVPR1B, AZGP1P1, B3GALNT1, BAZ2A, BET1, BICD1, BLTP3B, BTNL3, C14ORF56, C1QTNF1, CA5A, CAPN2, CARD10, CASP2, CBLL1, CCDC30, CCDC40, CCDC71, CCN1, CCNF, CCT5, CCT8L2, CD209, CD70, CDH15,
CDH4, CDK17, CDK7, CDYL, CEACAM3, CELF3, CHRNE, CHST10, CHTOP, CLEC4M, CLPX, CMKLR2, CNTN2, COQ8B, COX10, CPSF4, CRYBG2, CSF1, CSPP1, CXCR1, CYTH3, DAPP1, DCLRE1B, DDR1-DT, DDX28,
DIS3, DNAAF1, DNAAF8, DNASE1L2, DPYSL4, DRD2, DVL2, DYM, EBAG9, ECE2, EFR3B, EHMT2, EIF2AK1, ELAC1, EPN3, EWSR1, EXTL1, FAM106A, FAM224A, FAM76A, FARP2, FGD2, FNDC11, FOXE3, FOXN1,
FUT5, FZD8, GHR, GJA9, GJC2, GNAT1, GOLGA6A, GP9, GPR31, GPR75, GPR88, GPT, GRM8, GSG1, H1-6, H2AC15, H2AX, H3C8, HDAC2, HLA-DRB6, HMGCR, HNRNPH1, HOXB1, HYDIN, ICAM1,
IFT56, IGHA1, IGLV4-60, INSIG1, INTS14, IPO8, KANSL3, KCNJ10, KCNJ14, KDM8, KEAP1, KLHL22, KPNA5, KRT32, KTN1, L3MBTL1, LENEP, LFNG, LILRB5, LIMS2, LOC100129648, LOC729164, LOC730227, LOC79999, LPL,
LRRC14, LY6G6E, LYN, MAP3K13, MAPK8IP1, MAT2A, MED18, MMACHC, MOCS3, MOS, MSH3, MTOR, N4BP1, NCOR2, NEU2, NEUROD4, NLGN3, NOS1, NPHP1, NPR3, NR5A1, NT5M, NUDT7, OBP2A, OCLM,
OR2F1, OR7C1, ORC1, OSBPL10, P2RY6, PAFAH1B1, PAOX, PAX4, PAX8, PBRM1, PCDHGA11, PCSK6, PEX10, PICALM, PIN1P1, PLCG1, PLCH1, PLOD3, POLR2J4, PPP1R9A, PRDM16, PRDM8, PRELP, PRKAG2, PSKH1,
PSMB2, PSORS1C1, PVT1, QPCTL, RALGPS2, RASA1, RASAL2, RCL1, REPS1, RGS9, RHEB, RHOBTB2, RHOT2, RIC8B, RNF2, RPN1, RPS17, RRS1, RXFP3, RXRG, SCN11A, SCN2B, SENP7, SFSWAP, SGCA,
SH2D3C, SHMT1, SLC22A14, SLC24A1, SLC25A1, SLC25A14, SLC25A17, SLC25A23, SLC38A1, SLC8B1, SMARCA2, SMIM14, SNX7, SP2, SPART, SPDEF, SPRR2B, SREBF2, SRP19, ST3GAL4, STAB2, SUN1, SUPT20H, SYDE1, SYN3,
SYT12, SZT2, TAF6L, TAOK1, TBCA, TBL1Y, TBX4, TEKT2, TEP1, TES, TEX11, TEX15, THOC7, THRAP3, TLE6, TMED7, TMEM59L, TMEM70, TMSB4Y, TMT1A, TNFSF12, TOP3A, TOP3B, TPSG1, TRAIP,
TREX2, TRIM33, TSC2, TSEN2, TSPAN8, USP22, USP6NL, VENTX, VPS50, YARS2, ZBBX, ZBP1, ZC3H7B, ZFYVE9, ZIC4, ZKSCAN4, ZKSCAN5, ZNF221, ZNF227, ZNF280B, ZNF282, ZNF609, ZNF667, ZNF835, ZZEF1

Down-regulated or lower (300):
CHRNB4, ZBTB43, TTC21B, AMOT, USP49, ZNF254, RPL9, RNF31, RPS6, RNASEL, FLJ13224, INVS, IGH, RPS18, MYBPC3, CPED1, MYO5A, RAB3B, CACNG5, PPP2R5C, SLC38A12, UBXN1, GABRG3, CASP3, QTMAN,
NKX6-1, EIF2B4, KCNQ1DN, CCDC93, ZPR1, NUP54, VAMP1, RBM19, F7, PHF2, CRABP2, DUS4L, VENTXP1, SRC, TBC1D1, RANBP17, WDR4, CELSR3, TULP4, TRMO, TRMT61B, NT5E, PSMD5, GP5, TRPM1,
OPRD1, FCGR1A, ANKRD34C, RPL12, B4GALT7, COPS2, CTDP1, TCOF1, SCAPER, MRPL58, OVOL2, ARFGEF2, PSME3, HSPA9, FOXB1, ATP6V1D, CD44, LOC57399, PRPF18, DNPEP, EXOC7, CYLC1, NOP14-AS1, PPEF2, IL3,
ARK2N, SENP5, CT55, SLC12A6, MYT1, FASTKD2, PSMC1, OR10C1, ACAP2, DNAH2, CCDC7, ARG2, ADCY10, ALDOAP2, ASB4, PSRC1, RPL3, PLEKHH3, SLC6A2, MIP, DOC2A, DMP1, KRTAP4-7, R3HDM1, NACA,
PLK4, PTPN1, WDR91, RNLS, WDR55, GRIA3, ASPSCR1, SLC13A4, RARS1, MAPK4, VIPR2, TFDP3, ITPK1, AP4E1, ARHGAP24, B4GALNT1, GPR107, TAAR2, TTTY2, OPRM1, H3C1, TRAP1, LOC100127886, HES2, NGDN,
NBR2, GPR4, ZCCHC4, NF2, RORC, BCAP29, ERBB3, KCNA3, C13ORF41, RECQL5, RPS10, SIL1, ZNF236, FAM120C, CAMK4, F12, GRIN2B, SLC25A30, ROS1, DUSP21, PIK3R4, LOC100134713, HDAC5, BTBD7, NUP85,
RBMXL2, TONSL, NSUN7, AP3S2, PRDM5, TRAK2, NECTIN1, OR2H2, SSTR5, MAP6D1, KIR3DX1, LLGL2, LARP7, TP63, CYP4F8, ANKS1B, NSD1, PIK3C2G, RALGPS1, TRIP11, ROR2, LINC01587, MYOF, CINP, DELEC1,
NUP188, SNED1, PEAK1, LOC100507164, OR2W1, ATXN3, ENOPH1, POLQ, STX11, TMEM204, CAD, GNRH1, NLRP3, RPAP1, CDH8, PCDHA2, RCAN3, MAPK8IP3, SLC5A6, TP53AIP1, HTT, MKRN7P, LPCAT3, DDX18, GIPR,
VHL, ACOX1, RORB, PCDH1, IL23A, CNTNAP3B, FAM182A, CLUL1, LGALS4, TRPC4, HOOK2, PCIF1, PREX2, WDR62, TRIM3, PRORP, HNRNPU, ZBTB25, HMGA1, IL12RB1, GSC2, OTUD4, CORIN, CCT8, MYO7B,
UBOX5, IDH1, LTB4R, EYA3, CUL4A, TBC1D13, PREB, ELK4, CCDC186, SIRPB1, EXT1, ALAD, OTUD7B, GGA3, RPL24, CYP2F1, LOC100287387, PLEKHM1, TMEM38B, RPS23, FBXO24, GFER, SMR3A, ST8SIA5, RUNX1,
SLC18A1, DTNB, PRODH2, TDRD3, STXBP5L, WASHC5, BRS3, ANAPC1, CD300C, DLGAP1, PTENP1, EXOSC7, SFI1, ANXA4, TERF2IP, POLD4, RTEL1, MTMR7, NCBP1, CDC25C, GPR22, DPP3, PAX9, SLC7A6, ZFP37,
WNT10B, FMO6P, SMC2, ULBP1, UNC93A, ARHGEF16, NENF, RARB, GLRA3, VPS54, SYCE1L, TBX6, ZNF638, RPL7A, CDC42EP2, FIRRM, WDR12, PTPN6, TIMELESS, RPLP0, FGF23, FOXM1, ZNF862, BUB1, STAMBPL1
